Organism: Homo sapiens
Source: CM4AI KOLF21J CRISPRi Gene Perturbation Atlas, Harmonizome

Up-regulated genes (237):
AANAT, ADCY2, ALDH1L1, ALDH3A1, ALPG, AQP4, AQP8, ARFIP1, ARX, AVL9, B3GNT3, BABAM2, BHLHE40, BRDT, C11orf68, C1QTNF1, C5AR2, C9orf153, CCDC159, CCDC18, CD52, CD70, CD80, CD83, CDC34,
CDHR4, CDKN2B, CFAP157, CFAP184, CFB, CFHR5, CHCHD5, CHD5, CLDN20, CLNK, CNGA1, COL15A1, CORO6, CPHXL, CPSF3, CSF1R, CSNK2A3, CTXND1, CXCL13, CXCL16, CYP1A1, CYP2W1, DBX2, DCUN1D4, DHRS9,
DMP1, DYM, EBF3, ECM1, EIF3J, EMILIN3, ENDOV, EQTN, ERCC6, ERFE, ERMN, ETV2, EVPL, FAM221B, FAM3D, FAM86B2, FBP1, FBXO15, FGF9, FKBP6, FXYD3, GALNTL5, GBP4, GBP6, GLCE,
GOLGA6C, GPATCH2, GPR146, GPR34, GPR52, GPR75, H2BC21, HAGH, HAPLN2, HBA1, HEATR9, HLF, HRH1, IL2RA, IL31RA, IL6ST, ITIH2, JAML, JTB, KCNA2, KCNIP3, KCNJ9, KCNMB4, KLHL31, KLK4,
KRCC1, KRT86, KYNU, LDHAL6B, LECT2, LEFTY1, LGALS14, LOC112694756, LORICRIN, LOXL4, LPAR5, LRRC43, LSMEM1, LTB, LYRM4, MAEL, MAPK11, MARCHF4, MB, MDFIC2, MEGF9, MEIS1, MEOX1, MEP1A, METTL16,
MRPL24, MRPL49, MTFMT, MTMR11, MYBPHL, NFE2, NGB, NIN, NKX6-2, NOTCH3, NPC1L1, NPIPA5, NPIPB15, NTF4, NUCLEOLIN, NUTM2A, NUTM2G, NYX, OCM, OIT3, OPTC, OR2AT4, ORM1, P2RY13, PAGE4,
PCDH12, PCDHGB1, PDE4D, PGA3, PGBD4, PHF6, PLCZ1, PLG, PLGLB1, PNPLA1, POF1B, PRDM7, PRSS2, PTGDS, PTGS1, PTPN22, PTPRK, PVALEF, RABGAP1L, RAD9B, RASGRF1, RBM20, RBM44, RDH16, RFPL2,
RGS4, SCN2B, SELENBP1, SEPTIN3, SERTM2, SIRPB2, SLC22A10, SLC22A25, SLC22A7, SLC26A1, SLC38A8, SLC45A3, SLC46A2, SLC7A9, SLF2, SMIM24, SNAPC4, SNPH, SNTN, SOX21, SPATA46, SPECC1L, SPRR2F, STOML3, SUN3,
TACC2, TAS2R1, TAS2R19, TBC1D3L, TCF21, TERF1, TES, TEX46, TLCD1, TMEM132C, TMEM132E, TMEM176B, TMEM215, TMEM74B, TMX3, TNFRSF6B, TNKS, TRIM73, TSSK1B, TUBE1, TUG1, UGGT1, UNC13B, UNC13C, UPK1B,
VCX3A, VPREB3, VSIR, WFDC6, XCR1, ZBTB18, ZNF492, ZNF534, ZNF578, ZNF648, ZNF726, ZNF823

Silenced gene: EIF4E3
